Organism: Homo sapiens
Source: Harmonizome dataset Tahoe Therapeutics Tahoe 100M Perturbation Atlas
Set type: drug perturbation
Association: gene-drug perturbation associations by differential expression of gene following drug perturbation
Measurement: gene expression by RNA-seq

Increased expression (100):
- EEF2 (eukaryotic translation elongation factor 2)
- FRMD6 (FERM domain containing 6)
- MCL1 (MCL1 apoptosis regulator, BCL2 family member)
- RPL3 (ribosomal protein L3)
- EXT1 (exostosin glycosyltransferase 1)
- LOC112694756 (uncharaterized LOC112694756)
- HSP90AB1 (heat shock protein 90 alpha family class B member 1)
- PPP1R15A (protein phosphatase 1 regulatory subunit 15A)
- HIVEP2 (HIVEP zinc finger 2)
- NAV2 (neuron navigator 2)
- SAMD4A (sterile alpha motif domain containing 4A)
- MYH9 (myosin heavy chain 9)
- RPS12 (ribosomal protein S12)
- NDRG1 (N-myc downstream regulated 1)
- ABL2 (ABL proto-oncogene 2, non-receptor tyrosine kinase)
- HNRNPA1 (heterogeneous nuclear ribonucleoprotein A1)
- RPS3 (ribosomal protein S3)
- SRRM2 (serine/arginine repetitive matrix 2)
- EEF1A1 (eukaryotic translation elongation factor 1 alpha 1)
- MCTP1 (multiple C2 and transmembrane domain containing 1)
- GFPT2 (glutamine--fructose-6-phosphate transaminase 2)
- FLNA (filamin A)
- HSPA9 (heat shock protein family A (Hsp70) member 9)
- PABPC1 (poly(A) binding protein cytoplasmic 1)
- AGO2 (argonaute RISC catalytic component 2)
- ARHGAP22 (Rho GTPase activating protein 22)
- APLP2 (amyloid beta precursor like protein 2)
- RPS4X (ribosomal protein S4 X-linked)
- RPS2 (ribosomal protein S2)
- ENO1 (enolase 1)
- HSPA8 (heat shock protein family A (Hsp70) member 8)
- RPS17 (ribosomal protein S17)
- PHC2 (polyhomeotic homolog 2)
- SMTN (smoothelin)
- RACK1 (receptor for activated C kinase 1)
- CD68 (CD68 molecule)
- CREB5 (cAMP responsive element binding protein 5)
- RAD51B (RAD51 paralog B)
- HNRNPA2B1 (heterogeneous nuclear ribonucleoprotein A2/B1)
- SET (SET nuclear proto-oncogene)
- RCOR1 (REST corepressor 1)
- HDAC9 (histone deacetylase 9)
- FLNB (filamin B)
- ASAP2 (ArfGAP with SH3 domain, ankyrin repeat and PH domain 2)
- EEF1G (eukaryotic translation elongation factor 1 gamma)
- SGMS2 (sphingomyelin synthase 2)
- PCBP2 (poly(rC) binding protein 2)
- EIF4H (eukaryotic translation initiation factor 4H)
- PRRC2A (proline rich coiled-coil 2A)
- SHANK1 (SH3 and multiple ankyrin repeat domains 1)
- INTS6 (integrator complex subunit 6)
- ZSWIM6 (zinc finger SWIM-type containing 6)
- RPL37 (ribosomal protein L37)
- ERO1A (endoplasmic reticulum oxidoreductase 1 alpha)
- GLRX (glutaredoxin)
- TPM3 (tropomyosin 3)
- RPL27 (ribosomal protein L27)
- ADTRP (androgen dependent TFPI regulating protein)
- SURF4 (surfeit 4)
- CTNNA1 (catenin alpha 1)
- ANK2 (ankyrin 2)
- SESN2 (sestrin 2)
- RPL23 (ribosomal protein L23)
- RABGEF1 (RAB guanine nucleotide exchange factor 1)
- PICALM (phosphatidylinositol binding clathrin assembly protein)
- PITPNC1 (phosphatidylinositol transfer protein cytoplasmic 1)
- CEP250 (centrosomal protein 250)
- PKM (pyruvate kinase M1/2)
- SND1 (staphylococcal nuclease and tudor domain containing 1)
- KTN1 (kinectin 1)
- EEF1D (eukaryotic translation elongation factor 1 delta)
- TMBIM6 (transmembrane BAX inhibitor motif containing 6)
- SPTAN1 (spectrin alpha, non-erythrocytic 1)
- PLEC (plectin)
- AP2M1 (adaptor related protein complex 2 subunit mu 1)
- DGKI (diacylglycerol kinase iota)
- UPP1 (uridine phosphorylase 1)
- AKAP12 (A-kinase anchoring protein 12)
- DYNC1H1 (dynein cytoplasmic 1 heavy chain 1)
- HUWE1 (HECT, UBA and WWE domain containing E3 ubiquitin protein ligase 1)
- RUNX1 (RUNX family transcription factor 1)
- HERC4 (HECT and RLD domain containing E3 ubiquitin protein ligase 4)
- PRELID2 (PRELI domain containing 2)
- RPL37A (ribosomal protein L37a)
- RPS26 (ribosomal protein S26)
- ENO2 (enolase 2)
- NOCT (nocturnin)
- KDM6A (lysine demethylase 6A)
- TM4SF19 (transmembrane 4 L six family member 19)
- GSE1 (Gse1 coiled-coil protein)
- CAPRIN2 (caprin family member 2)
- ITGB1 (integrin subunit beta 1)
- TSC22D2 (TSC22 domain family member 2)
- RPS20 (ribosomal protein S20)
- CORO1C (coronin 1C)
- COL27A1 (collagen type XXVII alpha 1 chain)
- RPL7 (ribosomal protein L7)
- RTN4 (reticulon 4)
- RPS18 (ribosomal protein S18)
- EIF4B (eukaryotic translation initiation factor 4B)

Decreased expression (100):
- DLC1 (DLC1 Rho GTPase activating protein)
- SMURF2 (SMAD specific E3 ubiquitin protein ligase 2)
- HSPA5 (heat shock protein family A (Hsp70) member 5)
- IFI16 (interferon gamma inducible protein 16)
- TTR (transthyretin)
- ANTXR2 (ANTXR cell adhesion molecule 2)
- SEMA3A (semaphorin 3A)
- STC1 (stanniocalcin 1)
- HSP90B1 (heat shock protein 90 beta family member 1)
- TXNRD1 (thioredoxin reductase 1)
- ELL2 (elongation factor for RNA polymerase II 2)
- RBM25 (RNA binding motif protein 25)
- RAD21 (RAD21 cohesin complex component)
- GAPDH (glyceraldehyde-3-phosphate dehydrogenase)
- STAT1 (signal transducer and activator of transcription 1)
- NAV3 (neuron navigator 3)
- EIF4G3 (eukaryotic translation initiation factor 4 gamma 3)
- SLC38A2 (solute carrier family 38 member 2)
- PTK2 (protein tyrosine kinase 2)
- PCNX4 (pecanex 4)
- CALD1 (caldesmon 1)
- MTAP (methylthioadenosine phosphorylase)
- NAP1L1 (nucleosome assembly protein 1 like 1)
- PTMA (prothymosin alpha)
- RPS24 (ribosomal protein S24)
- DIAPH3 (diaphanous related formin 3)
- ERC1 (ELKS/RAB6-interacting/CAST family member 1)
- TCF12 (transcription factor 12)
- TEX10 (testis expressed 10)
- TPT1 (tumor protein, translationally-controlled 1)
- SCD (stearoyl-CoA desaturase)
- ZC3H12B (zinc finger CCCH-type containing 12B)
- MTDH (metadherin)
- C2CD2 (C2 calcium dependent domain containing 2)
- SBF2 (SET binding factor 2)
- EIF5B (eukaryotic translation initiation factor 5B)
- STAU1 (staufen double-stranded RNA binding protein 1)
- KRR1 (KRR1 small subunit processome component)
- ERCC6L2 (ERCC excision repair 6 like 2)
- PGK1 (phosphoglycerate kinase 1)
- TAF1D (TATA-box binding protein associated factor, RNA polymerase I subunit D)
- FUS (FUS DNA/RNA binding protein)
- TM9SF3 (transmembrane 9 superfamily member 3)
- RPL32 (ribosomal protein L32)
- SETX (senataxin)
- BZW1 (basic leucine zipper and W2 domains 1)
- THOC2 (THO complex subunit 2)
- CD2AP (CD2 associated protein)
- ARPC2 (actin related protein 2/3 complex subunit 2)
- SRPK1 (SRSF protein kinase 1)
- MYL12A (myosin light chain 12A)
- ACSL4 (acyl-CoA synthetase long chain family member 4)
- AP3B1 (adaptor related protein complex 3 subunit beta 1)
- NEMF (nuclear export mediator factor)
- CACNA2D1 (calcium voltage-gated channel auxiliary subunit alpha2delta 1)
- MYSM1 (Myb like, SWIRM and MPN domains 1)
- MKLN1 (muskelin 1)
- TOP1 (DNA topoisomerase I)
- PARP14 (poly(ADP-ribose) polymerase family member 14)
- GNAS (GNAS complex locus)
- SCMH1 (Scm polycomb group protein homolog 1)
- NF1 (neurofibromin 1)
- SQLE (squalene epoxidase)
- LPP (LIM domain containing preferred translocation partner in lipoma)
- ANKHD1 (ankyrin repeat and KH domain containing 1)
- BMAL2 (basic helix-loop-helix ARNT like 2)
- ARL6IP1 (ARL6 interacting reticulophagy regulator 1)
- PPP2CA (protein phosphatase 2 catalytic subunit alpha)
- ARID2 (AT-rich interaction domain 2)
- RRBP1 (ribosome binding protein 1)
- PRKDC (protein kinase, DNA-activated, catalytic subunit)
- MKI67 (marker of proliferation Ki-67)
- TASOR2 (transcription activation suppressor family member 2)
- MIS18BP1 (MIS18 binding protein 1)
- RPL6 (ribosomal protein L6)
- NSD3 (nuclear receptor binding SET domain protein 3)
- SUPT3H (SPT3 homolog, SAGA and STAGA complex component)
- WSB1 (WD repeat and SOCS box containing 1)
- ARHGEF28 (Rho guanine nucleotide exchange factor 28)
- PFN1 (profilin 1)
- GNL3 (G protein nucleolar 3)
- MAP4 (microtubule associated protein 4)
- RBBP6 (RB binding protein 6, ubiquitin ligase)
- DDX56 (DEAD-box helicase 56)
- SENP5 (SUMO specific peptidase 5)
- CNOT2 (CCR4-NOT transcription complex subunit 2)
- RBPJ (recombination signal binding protein for immunoglobulin kappa J region)
- RPL19 (ribosomal protein L19)
- TAS2R14 (taste 2 receptor member 14)
- EIF3E (eukaryotic translation initiation factor 3 subunit E)
- MON2 (MON2 regulator of endosome-to-Golgi trafficking)
- PSMB7 (proteasome 20S subunit beta 7)
- CHD9 (chromodomain helicase DNA binding protein 9)
- SCLT1 (sodium channel and clathrin linker 1)
- TBL1XR1 (TBL1X/Y related 1)
- TMSB10 (thymosin beta 10)
- RPS6 (ribosomal protein S6)
- DNAH14 (dynein axonemal heavy chain 14)
- ITFG1 (integrin alpha FG-GAP repeat containing 1)
- IMMP2L (inner mitochondrial membrane peptidase subunit 2)

Set: NVP-BHG712_RKO
NVP-BHG712 perturbation in RKO cell line (Tahoe Therapeutics)
